CPC006 A375 6H-BRD-K57080016-80.0
Homo sapiens, Enrichr library LINCS L1000 Chem Pert

Set type: genes differentially expressed after treatment with a drug or compound
Resource: https://clue.io/

Up-regulated or higher (19):
CPNE3, EHD2, GFPT1, COX7A2, TMED10, ABI2, ERG28, NPM3, CYP1A2, MSX1, H2AC11, CBLL1, IGF1R, NPM1, NRG1, PPFIBP1, DDB2, APOA1, CMPK1

Down-regulated or lower (64):
CTNNAL1, HCN2, ABCF2, CACNB1, KNL1, GTF3C2, FAM149B1, FGF5, HBB, CLEC7A, CENPS, CNPY2, CHAT, ARHGAP19, ADAM23, CAPN10, FAM114A2, CASP6, CHMP1B, CDKN2D, FAM153A, CA7, C2, SMNDC1, LAMP5,
CCDC144A, AP1S1, EIF4E2, MBOAT7, CEP131, ATXN2L, CARMIL1, EIF5A, CEP72, PLS1, HFE, AKR1B1, KCNJ3, ARHGAP25, APPBP2, ADAM22, ATP2C1, CPSF7, HNRNPAB, EIF2B3, NUDT9, AMACR, JPT2, ARHGAP22, ASIC2,
ATP11A, NALF1, LINC01565, ALX3, BHLHE40, CEP135, SH3BP5, ARHGAP33, COL10A1, AKT1, CDK5R1, ACSBG1, H4C4, ADAM12
